Organism: Homo sapiens
Source: Enrichr library LINCS L1000 Chem Pert Consensus Sigs
Set type: genes differentially expressed after treatment with a drug or compound
Resource: https://maayanlab.cloud/sigcom-lincs/#/Download

Up-regulated or higher (247):
SMIM7, TICAM1, IL33R, DSG3, NEFH, KLF5, PLAC8, PGLS, NR4A1, PIR, RRP12, FOSB, BEX1, TYROBP, HES1, MMP10, ICAM2, BMP2, BAG3, JOSD1, TYMP, IFI27, KCMF1, RGCC, SIK1,
TEK, CALML5, DDX21, KLF6, C1QB, VSIG4, LYZ, PDE4B, KRT6A, MMP3, ANXA1, MAST4, KRT13, IER3, ARC, DUSP1, KLK10, CHAC1, NMRK1, SCO2, DNAJB1, CNPY3, P3H2, PHLDA2, JMJD6,
CXCL8, SPINT1, ZFP36, MT1M, EMP1, CD55, JCHAIN, STXBP2, MYBPC1, ODC1, PTPRC, CKM, BYSL, ETS1, TNNC1, AVPI1, ASAP2, PKP1, KCTD5, FABP7, CXCL2, ZNF593, FOS, PHLDA1, TFPI2,
XCL1, HSPH1, CLTB, HSPA1A, HLA-DQA1, UPP1, PI3, FHL2, VEGFA, TGFA, ABLIM1, THBD, CXCL14, LIMCH1, CLEC3B, S100A12, HOMER3, TENT5A, CD163, AQP3, RELB, NR4A2, KRT6B, CRABP1, PYCARD,
RGS2, FRZB, FCGR3B, YRDC, CXADR, PDZD2, MAFF, KRT19, RND3, FASTKD5, KLF4, EPHA2, CRCT1, SCG2, PENK, CD93, KRT17, ATP1A2, OLFML2A, KRT14, PMAIP1, ETHE1, HBEGF, CCNL1, PUM3,
ISG20, SPINK5, HMOX1, JUN, S100A2, DUSP5, HSPA6, TM4SF1, LST1, CLIC1, KCNJ16, EIF1AY, ZNF274, STC1, SERPINB1, IER5, PPIF, JAG1, ADGRL2, COXFA4L2, KRT15, HDAC9, SFN, SERPINB2, TACSTD2,
PTGS2, ANXA2, FOSL1, PDZK1IP1, DLX2, CEBPD, PPP1R15A, CHMP4A, STC2, CYB5A, HSPB8, CCN1, RASSF1, BCAM, DDX3Y, S100A8, GPRC5A, KDM5D, TUFT1, PCOLCE2, NDRG4, ADIRF, PDLIM1, DLC1, PPDPF,
TNFRSF12A, MSLN, GADD45B, CITED2, SRGN, IL6, CAV1, BAG1, DKK1, KLF10, NDRG1, SLPI, LYPD3, BHLHE41, ATF3, KRT16, AKAP12, RHOB, PNP, S100A9, ID1, TOR1A, CDKN1A, AKR1B10, GADD45A,
CFD, CAVIN1, CD74, SERPING1, KLF2, C1QA, TIPARP, PLK2, RASIP1, SLC2A3, PAK1IP1, TRMT1, IGFBP6, EDN1, JUNB, FOSL2, KAZN, NFKBIA, EGR1, IRF1, PLAUR, HBB, MRTO4, MCL1, UTP14A,
GNAI1, CA4, SOX9, SUPV3L1, FXYD3, HBD, KLF11, ADM, PPRC1, CD38, AMOTL2, CCN2, ZNF331, TNFAIP3, ITPR3, PPL, TRIB1, CRYAB, TRIM29, IER2, FOLR1, TERT

Down-regulated or lower (245):
ABAT, ABHD2, ACSL1, ADAM10, ADD3, AGR2, AKAP11, ALCAM, ALDH1A1, AMIGO2, ANKRD46, ARFIP1, ARID4B, ARL6IP1, ARL6IP5, ASPH, ASPM, ATP6V1A, ATP6V1D, ATXN1, B4GAT1, BASP1, BAZ2B, BCHE, BNIP3L,
BRD3OS, C2CD5, C7, CAPN7, CASK, CBX1, CCL19, CCNA2, CCNB1, CCNF, CCNG1, CCNG2, CCR7, CDK19, CDKN1B, CEACAM5, CENPF, CEP170, CILP, CLTC, CMTM6, COA1, COL10A1, COL15A1, COL3A1,
COL5A1, COL5A2, CPD, CTNNB1, CTSH, CTSK, CTSO, CYFIP2, DCK, DCP2, DDHD2, DHCR7, DHX40, DLGAP5, DMXL2, DNAJC12, DPT, DPY19L4, DPYSL2, ENPP2, EPS15, ETNK1, EZH2, FADS2, FAM111A,
FAP, FAXDC2, FBN1, FKBP14, FUCA1, GALNT7, GASK1B, GDE1, GGPS1, GLB1, GOLGA8A, GPD1L, GPSM2, HERC1, HLTF, HMGB3, HNMT, HOXA5, HOXB6, HOXC6, HPF1, IGF1, IKZF1, IL6ST, INSIG1,
IQGAP2, KIF14, LAMB1, LBR, LDHB, LDLRAD4, LEF1, LIPA, LOXL1, LPIN1, LRBA, LRIG1, LSS, LZTFL1, MAF, MAGED1, MAN1C1, MAP3K4, MARCKS, MBNL1, MBNL2, MED23, MFHAS1, MGP, MMD,
MRTFB, MSH6, MSMO1, MTMR4, MYH10, NAT1, NBPF10, NEK2, NEK7, NFAT5, NIPSNAP2, NOTCH2, NPAT, NPC2, NPTN, NYNRIN, OSBPL8, PANK3, PBK, PCCA, PCM1, PDGFRA, PDP1, PHTF2, PHYH,
PIK3R1, PIK3R4, PLAT, PLEKHF2, PPP2R5C, PPP3CA, PRKAR2B, PRKCA, PSD3, PTCH1, PTGIS, PUM2, PURA, RAB40B, RAB5A, RAD9A, RAMP1, RASA4, RBBP4, RBL2, RBM12B, RCBTB1, RCN2, RDH11, REST,
REV3L, RSBN1, RUFY3, SC5D, SCAMP1, SCNN1A, SECISBP2L, SELENOP, SEPHS1, SERINC5, SFRP1, SGCE, SLC12A2, SMAD1, SMARCA5, SORL1, SP3, SPARC, SPINK1, SQLE, SYNRG, SYT1, TATDN2, TBC1D2B, TBC1D4,
TBL1X, TBL1XR1, TCAF1, TCF4, TCN1, TFPI, TGFBR3, THBS2, TIA1, TLE4, TMEM135, TMEM63A, TMT1A, TMX4, TNFRSF10B, TOP2A, TOP2B, TRAK2, TSNAX, TSPAN5, TSPYL4, TXNIP, UBE2C, UBL3, UBR5,
UCP2, UFL1, UGT2B15, VCAN, VEZF1, VPS13C, WASHC4, WDR37, WDR6, XPO1, ZBED5, ZBTB18, ZBTB38, ZC3H13, ZCCHC14, ZCCHC24, ZDHHC17, ZKSCAN1, ZNF318, ZNF451

Set: Ryuvidine
